Organism: Homo sapiens
Source: Harmonizome dataset Tahoe Therapeutics Tahoe 100M Perturbation Atlas
Set type: drug perturbation
Association: gene-drug perturbation associations by differential expression of gene following drug perturbation
Measurement: gene expression by RNA-seq

Increased expression (100):
- LAMB3 (laminin subunit beta 3)
- FLNB (filamin B)
- ARHGAP22 (Rho GTPase activating protein 22)
- SRRM2 (serine/arginine repetitive matrix 2)
- HNRNPA2B1 (heterogeneous nuclear ribonucleoprotein A2/B1)
- NAV2 (neuron navigator 2)
- EEF2 (eukaryotic translation elongation factor 2)
- PPP1R15A (protein phosphatase 1 regulatory subunit 15A)
- MMAB (metabolism of cobalamin associated B)
- FRMD6 (FERM domain containing 6)
- GFPT2 (glutamine--fructose-6-phosphate transaminase 2)
- EIF4H (eukaryotic translation initiation factor 4H)
- MCL1 (MCL1 apoptosis regulator, BCL2 family member)
- SAMD12 (sterile alpha motif domain containing 12)
- MYH9 (myosin heavy chain 9)
- PBX3 (PBX homeobox 3)
- DENND1A (DENN domain containing 1A)
- HMGA2 (high mobility group AT-hook 2)
- FLNA (filamin A)
- PHC2 (polyhomeotic homolog 2)
- RERE (arginine-glutamic acid dipeptide repeats)
- HSPA8 (heat shock protein family A (Hsp70) member 8)
- RPL3 (ribosomal protein L3)
- CEP250 (centrosomal protein 250)
- PRRC2A (proline rich coiled-coil 2A)
- HIVEP2 (HIVEP zinc finger 2)
- NPC1 (NPC intracellular cholesterol transporter 1)
- LRBA (LPS responsive beige-like anchor protein)
- MACF1 (microtubule actin crosslinking factor 1)
- LARGE1 (LARGE xylosyl- and glucuronyltransferase 1)
- COL27A1 (collagen type XXVII alpha 1 chain)
- GNPDA1 (glucosamine-6-phosphate deaminase 1)
- TPM3 (tropomyosin 3)
- HNRNPD (heterogeneous nuclear ribonucleoprotein D)
- MSI2 (musashi RNA binding protein 2)
- CRACD (capping protein inhibiting regulator of actin dynamics)
- AGO2 (argonaute RISC catalytic component 2)
- HNRNPA1 (heterogeneous nuclear ribonucleoprotein A1)
- NDRG1 (N-myc downstream regulated 1)
- SMTN (smoothelin)
- CDK6 (cyclin dependent kinase 6)
- STX3 (syntaxin 3)
- SURF4 (surfeit 4)
- SLC44A1 (solute carrier family 44 member 1)
- RAD51B (RAD51 paralog B)
- DIP2C (DIP2 acetate--CoA ligase C (putative))
- KMT2E (lysine methyltransferase 2E (inactive))
- GALNT18 (polypeptide N-acetylgalactosaminyltransferase 18)
- HNRNPU (heterogeneous nuclear ribonucleoprotein U)
- PRRC2B (proline rich coiled-coil 2B)
- HSPD1 (heat shock protein family D (Hsp60) member 1)
- SLC25A6 (solute carrier family 25 member 6)
- HELZ2 (helicase with zinc finger 2)
- MTAP (methylthioadenosine phosphorylase)
- DDX17 (DEAD-box helicase 17)
- GSE1 (Gse1 coiled-coil protein)
- NUMA1 (nuclear mitotic apparatus protein 1)
- PLEC (plectin)
- DST (dystonin)
- BAZ1B (bromodomain adjacent to zinc finger domain 1B)
- WWC2 (WW and C2 domain containing 2)
- TTR (transthyretin)
- DOCK1 (dedicator of cytokinesis 1)
- HNRNPH1 (heterogeneous nuclear ribonucleoprotein H1)
- SLC38A1 (solute carrier family 38 member 1)
- ALCAM (activated leukocyte cell adhesion molecule)
- FRMD4A (FERM domain containing 4A)
- ENO2 (enolase 2)
- DDX5 (DEAD-box helicase 5)
- NEDD4L (NEDD4 like E3 ubiquitin protein ligase)
- SF3B1 (splicing factor 3b subunit 1)
- ATP11A (ATPase phospholipid transporting 11A)
- MKI67 (marker of proliferation Ki-67)
- ANK2 (ankyrin 2)
- CTSL (cathepsin L)
- PRKAR1A (protein kinase cAMP-dependent type I regulatory subunit alpha)
- PLSCR1 (phospholipid scramblase 1)
- TMBIM6 (transmembrane BAX inhibitor motif containing 6)
- CUX1 (cut like homeobox 1)
- HERC4 (HECT and RLD domain containing E3 ubiquitin protein ligase 4)
- AKAP12 (A-kinase anchoring protein 12)
- DYNC1H1 (dynein cytoplasmic 1 heavy chain 1)
- AGAP1 (ArfGAP with GTPase domain, ankyrin repeat and PH domain 1)
- CMIP (c-Maf inducing protein)
- RNF213 (ring finger protein 213)
- SPTBN1 (spectrin beta, non-erythrocytic 1)
- LPP (LIM domain containing preferred translocation partner in lipoma)
- DNAJA1 (DnaJ heat shock protein family (Hsp40) member A1)
- ABR (ABR activator of RhoGEF and GTPase)
- LIMA1 (LIM domain and actin binding 1)
- EIF2S3 (eukaryotic translation initiation factor 2 subunit gamma)
- ARHGEF10 (Rho guanine nucleotide exchange factor 10)
- RIGI (RNA sensor RIG-I)
- CSNK1G3 (casein kinase 1 gamma 3)
- HDLBP (high density lipoprotein binding protein)
- PRDM16 (PR/SET domain 16)
- PLCG1 (phospholipase C gamma 1)
- RAB3IP (RAB3A interacting protein)
- CTIF (cap binding complex dependent translation initiation factor)
- EFNB2 (ephrin B2)

Decreased expression (100):
- GAPDH (glyceraldehyde-3-phosphate dehydrogenase)
- HSPA5 (heat shock protein family A (Hsp70) member 5)
- PABPC1 (poly(A) binding protein cytoplasmic 1)
- ACTG1 (actin gamma 1)
- UBC (ubiquitin C)
- RPS6 (ribosomal protein S6)
- POTEF (POTE ankyrin domain family member F)
- MT2A (metallothionein 2A)
- HSP90B1 (heat shock protein 90 beta family member 1)
- RPS8 (ribosomal protein S8)
- STC1 (stanniocalcin 1)
- RPS27A (ribosomal protein S27a)
- ITGB1 (integrin subunit beta 1)
- RPL23 (ribosomal protein L23)
- RPL8 (ribosomal protein L8)
- RPL12 (ribosomal protein L12)
- RPL7A (ribosomal protein L7a)
- RPLP2 (ribosomal protein lateral stalk subunit P2)
- EEF1G (eukaryotic translation elongation factor 1 gamma)
- HSP90AA1 (heat shock protein 90 alpha family class A member 1)
- SERPINE1 (serpin family E member 1)
- CAPZA1 (capping actin protein of muscle Z-line subunit alpha 1)
- TMSB10 (thymosin beta 10)
- RPLP1 (ribosomal protein lateral stalk subunit P1)
- HMGA1 (high mobility group AT-hook 1)
- RPL9 (ribosomal protein L9)
- SETD5 (SET domain containing 5)
- NPM1 (nucleophosmin 1)
- RPL7 (ribosomal protein L7)
- RPL28 (ribosomal protein L28)
- MDM2 (MDM2 proto-oncogene)
- LDHA (lactate dehydrogenase A)
- RAD21 (RAD21 cohesin complex component)
- RPS19 (ribosomal protein S19)
- MAP4K5 (mitogen-activated protein kinase kinase kinase kinase 5)
- ARID4B (AT-rich interaction domain 4B)
- EIF4A1 (eukaryotic translation initiation factor 4A1)
- RPLP0 (ribosomal protein lateral stalk subunit P0)
- UBR5 (ubiquitin protein ligase E3 component n-recognin 5)
- TPT1 (tumor protein, translationally-controlled 1)
- PTMA (prothymosin alpha)
- CREB5 (cAMP responsive element binding protein 5)
- UQCRB (ubiquinol-cytochrome c reductase binding protein)
- ZFR (zinc finger RNA binding protein)
- FTL (ferritin light chain)
- RPL32 (ribosomal protein L32)
- JMJD1C (jumonji domain containing 1C)
- TM9SF3 (transmembrane 9 superfamily member 3)
- STAU1 (staufen double-stranded RNA binding protein 1)
- TMEM87A (transmembrane protein 87A)
- RPS11 (ribosomal protein S11)
- ZMYM2 (zinc finger MYM-type containing 2)
- RPS5 (ribosomal protein S5)
- JUN (Jun proto-oncogene, AP-1 transcription factor subunit)
- PHLDA1 (pleckstrin homology like domain family A member 1)
- UBA6 (ubiquitin like modifier activating enzyme 6)
- SBF2 (SET binding factor 2)
- PGK1 (phosphoglycerate kinase 1)
- PTK2 (protein tyrosine kinase 2)
- CDK17 (cyclin dependent kinase 17)
- TPD52 (tumor protein D52)
- RAP1B (RAP1B, member of RAS oncogene family)
- TOP1 (DNA topoisomerase I)
- NIPBL (NIPBL cohesin loading factor)
- RPS23 (ribosomal protein S23)
- RPS25 (ribosomal protein S25)
- RBM39 (RNA binding motif protein 39)
- WAC (WW domain containing adaptor with coiled-coil)
- BRD4 (bromodomain containing 4)
- USP15 (ubiquitin specific peptidase 15)
- PIAS1 (protein inhibitor of activated STAT 1)
- RASA2 (RAS p21 protein activator 2)
- PHIP (PHIP subunit of CUL4-Ring ligase complex)
- MYL12A (myosin light chain 12A)
- RPL19 (ribosomal protein L19)
- PAN3 (poly(A) specific ribonuclease subunit PAN3)
- CTNNB1 (catenin beta 1)
- YAP1 (Yes1 associated transcriptional regulator)
- PTBP3 (polypyrimidine tract binding protein 3)
- RPL30 (ribosomal protein L30)
- PSME4 (proteasome activator subunit 4)
- CHCHD2 (coiled-coil-helix-coiled-coil-helix domain containing 2)
- PDIA6 (protein disulfide isomerase family A member 6)
- P4HB (prolyl 4-hydroxylase subunit beta)
- SPRED2 (sprouty related EVH1 domain containing 2)
- UAP1 (UDP-N-acetylglucosamine pyrophosphorylase 1)
- ZEB1 (zinc finger E-box binding homeobox 1)
- PPP2R5E (protein phosphatase 2 regulatory subunit B'epsilon)
- MON2 (MON2 regulator of endosome-to-Golgi trafficking)
- GOLGA4 (golgin A4)
- DENND4A (DENN domain containing 4A)
- RPS16 (ribosomal protein S16)
- RPS15 (ribosomal protein S15)
- AHNAK (AHNAK nucleoprotein)
- PTBP2 (polypyrimidine tract binding protein 2)
- DIAPH3 (diaphanous related formin 3)
- RB1CC1 (RB1 inducible coiled-coil 1)
- RPL5 (ribosomal protein L5)
- USP34 (ubiquitin specific peptidase 34)
- COG5 (component of oligomeric golgi complex 5)

Gene set: Abiraterone acetate_RKO
Abiraterone acetate perturbation in RKO cell line (Tahoe Therapeutics)
